Set: BUB1B
Organism: Homo sapiens
Source: Harmonizome dataset LINCS L1000 CMAP CRISPR Knockout Consensus Signatures
Set type: gene perturbation
Association: gene-gene associations by differential expression of gene A following perturbation of gene B
Measurement: gene expression by L1000 assay
BUB1 mitotic checkpoint serine/threonine kinase B. This gene encodes a kinase involved in spindle checkpoint function. The protein has been localized to the kinetochore and plays a role in the inhibition of the anaphase-promoting complex/cyclosome (APC/C), delaying the onset of anaphase and ensuring proper chromosome segregation. Impaired spindle checkpoint function has been found in many forms of cancer. [provided by RefSeq, Jul 2008] (NCBI Entrez Gene Database, 701)
Link: https://ncbi.nlm.nih.gov/gene/701

Increased expression (250):
IFI6, ISG15, NNMT, CA2, CLU, IRF7, IFI44L, ZNF91, CDKN1A, CXCL14, EIF5A, ATF3, MX1, KLF6, IGFBP2, HSPB1, IFIT1, IFI44, MGLL, GNAS, PROM1, CASP2, EGR3, IFI27, EIF2S3,
DDIT4, EEF1A2, HNRNPL, S100P, TSC22D1, BTG1, RETREG1, TUBB2A, BAX, H1-0, CXCL2, SLC67A1, HTRA1, LCP1, IFIT3, OAS1, ALCAM, CEBPB, ISG20, GGH, CXCR4, AQP3, SPRED2, OAS3, GDF15,
DDAH2, SLC1A1, CFB, TPM2, SSR3, L1CAM, CST3, AQP9, ZNF430, RSAD2, GPR137B, CD9, SOX9, GPNMB, HMOX1, IFITM1, MARCKSL1, MCL1, ZMAT3, YTHDF1, CXCL12, ASPN, PSAP, KDM3A, TNIP1,
CRK, SLC18A1, POLDIP2, ACTN1, CXCL8, POLR2I, FN1, MT2A, TSPAN8, NFKBIA, IER3, ZKSCAN1, NHS, CLC, SLC43A3, ID3, SP110, CCNE2, VAMP8, SERPING1, LY75, DUSP4, FKBP14, MX2, GREM1,
XAF1, HLA-B, NPTX2, HSPA1A, TIMP1, SOD2, SLC30A1, MT1G, ARG1, ABLIM1, CAB39, ZNF394, STT3A, AP1S1, AOX1, CCR7, OAS2, STAT3, MT1X, SLC7A11, AZGP1, BST2, DEFB1, TBC1D8, ECM1,
C1R, GATM, MAP1LC3B, BIRC3, RPS4Y1, KLHL21, ZBTB16, HERC5, EREG, CAMK2N1, PPP1R3C, CRIP1, DNAJB9, RAB11FIP1, LIF, GATA2, GUK1, ELF1, PXDC1, PRSS8, RRS1, ABCC3, GINS4, SDC4, LY6E,
MPC1, DNAJC12, BLNK, MFAP3L, SH3BGRL3, ENO3, PPDPF, PRKACB, BID, PMP22, ACTB, TUBB2B, DLST, ZBTB18, CARMIL1, HERC6, TOX3, VDAC1, ID1, CD81, NFIB, IFITM3, LAMP3, WIPI1, ETS2,
PPP3R1, SCNN1A, LRP4, CYP2J2, TRIM22, HNRNPA0, PLEKHF2, PSMB8, MMP9, TNFSF10, NPRL2, IL18, HECA, COL11A1, SCD, GUSBP3, KLF5, AKIRIN1, UGP2, GRB14, PDLIM2, CD82, RAB13, ACVR1B, F12,
TNFRSF10B, NPDC1, SERF2, MVP, SERPINB5, CRP, CHI3L1, ZNF281, ADGRE5, DSE, ACP2, ATP2B1, MED6, IFIT5, TNNI2, TIAM1, PSMA7, KLF9, HBB, GRN, IFITM2, PELI1, GATA3, LAMP1, PDP1,
UFM1, RIGI, SORBS3, SORBS1, TMED9, LEPR, FGFR1, PTGES, FUCA1, PDIA3, MAP4K4, KRT2, PHACTR4, UBXN7, NOSIP, VPS37B, MUC5B, RRAGD, DNAJC22, BPHL, CSGALNACT1, JUN, EFNA1, RNF103, ALG5

Decreased expression (250):
DLK1, CLEC2B, BUB1B, GJA1, PBX3, KRT15, NTS, PCNA, CDCA4, PTPRN2, COL1A2, GATA6, P3H2, XIC, HMGB2, CCNA2, PTHLH, WT1, ALDH1A2, PEG3, KIF20A, PRC1, KRT6A, CASP10, MEIS2,
PAK1, ST6GALNAC2, GPC3, ADO, VSNL1, TCF21, NT5DC2, CDC42EP3, ITM2A, CRABP1, FERMT1, DPYD, ALDH1A3, TBX3, KRT16, PTTG1, POSTN, HS2ST1, GNAQ, CEP55, SERPINA1, LPCAT1, ITGA4, SNX1, SKP2,
KRT19, NEFH, NELL2, XYLT1, HP, CKS2, NIPSNAP2, TIMM22, SCGB1A1, SFTPB, CHGB, ARID4A, FRS2, SMS, GREB1, VLDLR, FMO1, CDC20, TYMS, CCNB1, ALG8, KCNK3, S100A12, DUT, CAV1,
KCTD12, ATP5MJ, USP48, IGFBP6, ATP8A1, PCLAF, ITGAM, PTPRD, TM4SF1, PARM1, FGFBP1, MAPK10, CD320, WNT4, PCCB, AFP, ADGRL2, NAP1L2, ME2, GPATCH8, RNPS1, KRT17, KRT13, MMP1, DROSHA,
ACACA, CD1D, TRIP13, CNTNAP2, NDNF, ZFC3H1, PEG10, SFTPA2, EPB41L3, FGL2, TUSC3, LMNB2, SEH1L, GLIPR1, NDUFS6, RASIP1, TUBB6, UCHL1, FOCAD, MEG3, MCM6, CREB3L2, KPNA2, TARDBP, VDAC3,
COL15A1, SV2B, METTL9, SULF1, BIN2, ADCY9, HNRNPH1, CADPS2, IGSF1, KRT6B, CSE1L, SUB1, STAB1, ARMC8, ASPM, CBX5, AKT3, CCNB2, FGR, RALB, BNC2, PKP1, EIF4E, MCTP1, AKAP7,
FEM1B, RANBP1, GLS, TAGLN, MAGEA3, XCL1, LGR4, H2AZ1, STEAP1, SERPINE2, S100A9, THPO, DNMT1, PCP4, SPRR3, H2AX, MED22, CASP1, CTNNAL1, MTMR2, NACC2, SERPINB2, SCGB1D2, LUC7L3, GGT1,
DZIP1, SRD5A1, PER3, PAGE4, PLCB3, GUCY2C, NUSAP1, AKR1B10, MPPED2, DIRAS3, PENK, CDH1, ZNF532, OPHN1, TPD52L2, CCL5, GABRP, IQGAP2, ANP32E, ARHGDIB, RCOR1, RERE, CX3CR1, NAV3, NDUFA5,
NME4, CDS1, NECTIN3, NPLOC4, DNAJB14, NHERF1, CYP11A1, CALB2, IMPA2, FBXL5, COPS4, LSM7, CACNB2, IPO5, CAV2, GSTA4, LRRC59, YAP1, PLCXD1, HLA-DRA, PSMG2, KLHL3, TMEM267, ATP8A2, GALNT11,
PCNX4, DLGAP5, HMGB3, MMP10, MMP12, RAB21, NPTN, RACGAP1, OPN3, FBXO11, PNISR, RAD51C, SULT1C2, NCAPD3, MYO1F, OXTR, CXCL6, PRKDC, RTN1, ANP32A, VCAN, FOXM1, HMGN3, E2F2, MLEC
